Gene list: CPC006 MCF7 24H-tyrphostin ag 1478-56.78
Species: Homo sapiens
Database: Enrichr library LINCS L1000 Chem Pert
Set type: genes differentially expressed after treatment with a drug or compound
Resource: https://clue.io/

Up-regulated or higher (151):
FDFT1, RENBP, C9, GPRASP1, EPN2, GAPDH, ENTPD1, CCDC144A, BCAT2, SDHAF3, HSPA13, TRIM13, HSD17B11, C1orf56, ADCYAP1, DSE, DGLUCY, ZBED8, GTSE1, ATF7IP, C2CD5, ACVR1B, SGF29, GRID2, PKP3,
DDX49, TRIM2, ENSA, RPA2, BBLN, UBQLN2, ZNF783, DCAF11, ATP6AP2, ERMP1, RRN3, FSCN1, DHX38, BTNL2, HCRTR2, CRY2, CYP2J2, POLR1HASP, FBXW11, ADH5, HIVEP1, CRTAP, ZNF79, HBEGF, IDUA,
MAGOHB, MAPKBP1, CELSR3, FHIP2B, PDLIM1, ZNHIT3, ADAMTS5, CBLL1, BUB1, FGF21, CNTN1, SPATA6, XRCC6, ACP1, ZNF839, CFAP410, FOXM1, CAV2, PACSIN3, MAIP1, CAPN10, DCAF10, CYB5A, CCP110, ARID4B,
SLC25A13, FRS3, ASRGL1, ZNF84, DIO3, DCK, CD40, CCL25, CDHR1, CEP76, CYP2E1, BIRC2, RALBP1, AKR1C2, TIGAR, PPP6R1, ZNRF4, PPP2R5D, PLS1, ETV2, FNDC3B, GDI2, EFNB1, BRD3OS, GCFC2,
ENPEP, FABP1, IGHM, TMEM39B, ZWINT, ACTN2, POLE2, BARX2, CHEK1, AP2S1, DSG1, PRKAG2, GREB1L, MRM2, CAV3, FOXE1, ALDH7A1, SSBP2, DNMT3L, EZH1, ZNHIT6, CHST5, MAP2K3, DAG1, HCG9,
BTF3P11, ZNF787, ATP11B, EPOR, TAF1A, GSTT1, ZNHIT2, HNRNPH2, KRT10, ZP2, NPM1, GTF2F1, DENND2D, ESR2, TCF7, FOXF1, CALM1, HDAC1, TRMO, CRTAC1, SNCA, ALG12, ETV5, H4C1, KLHDC2,
IPO7

Down-regulated or lower (151):
ACOT13, MOG, ARHGAP28, BAD, GNPAT, FLAD1, ATP8B4, RALA, CHRNA4, GRAMD1C, TRAM2, RABGAP1L, APPBP2, H2AC8, ADRB2, CYP1A1, ALAD, H2AC4, GNB3, IL1B, DUSP3, EPHA4, CR2, H2BC5, CILP,
ALOX12, SACK1E, CCL8, FH, CDH18, HNRNPC, WNT6, USP7, BCL6, STAT5B, WASF3, MBTPS1, CDKL5, ARMC8, CENPA, CDC16, GPX7, PRUNE1, GNAS, ASNS, DCAKD, TGFBR2, DBN1, GUCA2B, TIMM17B,
BTD, C7, GABRG2, ALOX12B, CADM4, PTPRC, KIFBP, CGA, GK, LINC01565, FUBP1, FOLH1, AAGAB, SATB1, GMNN, ANXA5, PAFAH1B3, ADAM5, FRAT2, ADGRA2, CNOT4, CD47, NENF, FGF18, CA12,
BTN3A1, ASB1, DFFB, EED, FERMT2, IKBKE, FGFR4, PIN1, DKC1, ARHGEF40, APAF1, FAM215A, ZC2HC1C, ANKRD27, ANKLE2, CD84, GPR88, COA1, MYL9, ARL1, GML, CAPN3, GRIA3, GPATCH3, FXYD3,
H2AC6, BABAM2, ARHGDIB, CHD9, EGFR, ASTN1, CIAPIN1, PEX11A, CD86, PSME2, AMD1, DAXX, P2RY13, GAS7, OXCT1, ELMO1, COL11A2, DNAJC1, ANKRD13C-DT, DTNB, DLX4, HLA-DMA, GTF2A1, AHCYL2, ANO10,
ACTB, RPL39L, CES3, GRK3, COL4A6, AMH, GFI1B, COL5A1, GPLD1, GUCY1A2, CYP2C9, ATP2A3, ARL6IP4, ASB8, ATP5MJ, PPP1R13B, DDOST, ANXA3, BBS4, PTMA, ANKRD2, ACTR5, TFDP1, CEP97, LSR,
DEGS1
